# LJP009 MCF7 24H-SB-203580-10

Organism: Homo sapiens
Source: Enrichr library LINCS L1000 Chem Pert
Set type: genes differentially expressed after treatment with a drug or compound
Resource: https://clue.io/

Up-regulated or higher (50):
- ABCC3 (ATP binding cassette subfamily C member 3)
- ACSL3 (acyl-CoA synthetase long chain family member 3)
- AUTS2 (activator of transcription and developmental regulator AUTS2)
- BSG (basigin (Ok blood group))
- C1orf115 (chromosome 1 open reading frame 115)
- CASP3 (caspase 3)
- CD9 (CD9 molecule)
- CDC42BPA (CDC42 binding protein kinase alpha)
- CEACAM1 (CEA cell adhesion molecule 1)
- CHI3L1 (chitinase 3 like 1)
- COL11A1 (collagen type XI alpha 1 chain)
- DDIT4 (DNA damage inducible transcript 4)
- EPHX1 (epoxide hydrolase 1)
- FCGBP (Fc gamma binding protein)
- FGFR2 (fibroblast growth factor receptor 2)
- FZD7 (frizzled class receptor 7)
- GABRP (gamma-aminobutyric acid type A receptor subunit pi)
- GOLM1 (golgi membrane protein 1)
- GPNMB (glycoprotein nmb)
- GPX2 (glutathione peroxidase 2)
- H1-0 (H1.0 linker histone)
- H2AC6 (H2A clustered histone 6)
- HOXB6 (homeobox B6)
- HOXB7 (homeobox B7)
- HPGD (15-hydroxyprostaglandin dehydrogenase)
- HSP90B1 (heat shock protein 90 beta family member 1)
- LGALS4 (galectin 4)
- NR1H2 (nuclear receptor subfamily 1 group H member 2)
- NTRK2 (neurotrophic receptor tyrosine kinase 2)
- OLFM4 (olfactomedin 4)
- PDCD4 (programmed cell death 4)
- PEG10 (paternally expressed 10)
- PIP (prolactin induced protein)
- PLAU (plasminogen activator, urokinase)
- PLCB4 (phospholipase C beta 4)
- PTPRZ1 (protein tyrosine phosphatase receptor type Z1)
- PYGL (glycogen phosphorylase L)
- RAB20 (RAB20, member RAS oncogene family)
- RNASE1 (ribonuclease A family member 1, pancreatic)
- RPS4Y1 (ribosomal protein S4 Y-linked 1)
- SOX9 (SRY-box transcription factor 9)
- STXBP2 (syntaxin binding protein 2)
- TFAP2A (transcription factor AP-2 alpha)
- TPSAB1 (tryptase alpha/beta 1)
- TPSB2 (tryptase beta 2)
- TRIM2 (tripartite motif containing 2)
- TWIST1 (twist family bHLH transcription factor 1)
- TXNIP (thioredoxin interacting protein)
- UPP1 (uridine phosphorylase 1)
- WDR7 (WD repeat domain 7)

Down-regulated or lower (29):
- MAPKAPK5 (MAPK activated protein kinase 5)
- DNAJC12 (DnaJ heat shock protein family (Hsp40) member C12)
- FHL1 (four and a half LIM domains 1)
- RGS4 (regulator of G protein signaling 4)
- TLR4 (toll like receptor 4)
- TSPYL5 (TSPY like 5)
- MBOAT7 (membrane bound acylglycerophosphatidylinositol O-acyltransferase MBOAT7)
- IFRD2 (interferon related developmental regulator 2)
- PLCB1 (phospholipase C beta 1)
- FABP5 (fatty acid binding protein 5)
- LMO2 (LIM domain only 2)
- RASA4 (RAS p21 protein activator 4)
- BASP1 (brain abundant membrane attached signal protein 1)
- PITPNC1 (phosphatidylinositol transfer protein cytoplasmic 1)
- LOC100505650
- IGHM (immunoglobulin heavy constant mu)
- STAT1 (signal transducer and activator of transcription 1)
- PENK (proenkephalin)
- USP3 (ubiquitin specific peptidase 3)
- TFPI2 (tissue factor pathway inhibitor 2)
- ISOC1 (isochorismatase domain containing 1)
- HEBP1 (heme binding protein 1)
- GRWD1 (glutamate rich WD repeat containing 1)
- VCAN (versican)
- EREG (epiregulin)
- MARCKS (myristoylated alanine rich protein kinase C substrate)
- APOB (apolipoprotein B)
- ASCL1 (achaete-scute family bHLH transcription factor 1)
- HACD1 (3-hydroxyacyl-CoA dehydratase 1)
